Screen: Cell-essential genes in 22Rv1
Species: Homo sapiens
Database: BioGRID ORCS
Description: Genes with a Scaled Bayesian Factor (BF) greater than 0 were identified as fitness genes (hits) for this cell line in this CRISPR screen. The modified BAGEL analysis computed gene-level BFs by the sgRNAs by averaging them instead of summing them. A 5% FDR threshold was used.
Cells: 22Rv1 (Prostate Cancer Cell Line)
Setup: Timecourse, 14 Days
Phenotype: cell proliferation
Library: Human CRISPR Library v.1.1 (CRISPRn, knockout, Cas9)
Format: Pool, negative selection
Genes scored: 17995
Analysis: BAGEL
Hit criterion: Score.1 (Bayes Factor) > 0.0
Study: Behan FM (2019), PMID 30971826

Hits (922):
RPS18, RPS14, RPL8, RPL37A, RPL36, RPL34, RPL31, RPL21, RPL15, RPL13, RGPD6, RAN, PSMA6, PRAMEF6, PLGLB2, NPIPA5, LCE1E, H2BC7, FAM86B1, DNAJC9, CDK4, BCL2L2-PABPN1, YBX1, WDR33, USP17L5,
UBL5, TBC1D3F, SNRPE, SF3B5, RPS3, RPS29, RPS28, RPS20, RPL19, RPS5, RPS23, RPL7, WDR43, YRDC, PRELID3B, SNU13, PHF5A, DDX56, MAT2A, RPLP1, PCNA, KIF11, EEF1B2, PSMA1, GINS1,
FOXA1, THOC2, SNRPD3, EIF6, PCBP1, RPS19, RPL27A, NOP58, XAB2, SPC25, H2AC17, LARS1, DHX9, DYNC1I2, RPS7, ATP6V1A, PRELID1, RBMX, KIF23, PSMB5, AAMP, SNRPG, RPL26, SF3B3, PSMD11,
CDC27, ERH, LRR1, H2AC14, RPS12, SF3A3, RPL3, RRM1, COPB2, GPX4, POLR2A, ATP6V0C, COPS2, RPS4X, ATP2A2, EIF3F, FNTB, POLR1F, SEM1, FNTA, SMU1, CTDP1, SRSF3, SNRPA1, MED11,
NUS1, RPL23, PLK1, CCNA2, RPL5, RPS11, PPIA, COPS8, EIF1, NKAP, PSMD12, RPA1, OGT, SF3B6, ELOB, RRM2, COPS5, PSMB3, SRSF2, ATP6V0D1, CDK1, EIF2B3, CENPM, FIP1L1, HEATR1,
NIFK, PSMD6, COPB1, EIF2B2, TPX2, PUF60, MFAP1, PDPK1, HSPA9, CDC20, ERCC3, DDX21, AARS1, PDS5A, KCMF1, PSMA2, NIP7, DENR, SRSF7, SMC4, VCP, PSMB2, PSMD3, CENPK, RPS9,
ALG1L1P, POLR2B, VPS18, CPSF3, MED31, TERF1, TOP1, CDC45, TINF2, DEFB103B, RPL13A, PGAM4, SNRPD1, PSMA3, LSM3, IGBP1, RPL12, CSNK1A1, RPL18A, GARS1, RRS1, TYMS, MYC, PRPF40A, SNRPF,
GTF2B, PSMC4, RPL11, USP39, ORC6, TMEM183A, ABCB7, RBX1, YARS1, PPIL2, H2BC4, SRBD1, HNRNPA2B1, EIF2B5, CHD4, TXNL4A, PHB1, KRTAP9-4, EXOSC9, RPL36A, HSPA8, RHOQ, LSM5, CWC22, RPL30,
IMP3, SFPQ, MED17, CDC26, DTYMK, AKIRIN2, H2BC9, RBBP8, RBM17, PRPF19, DHDDS, ABCE1, HAUS7, INTS11, DDX18, EEF1A1, PSMC2, MED27, DYNLRB1, PRPF38B, PLK4, INTS2, EIF3A, GSPT1, RAD17,
CCNH, UROD, MED28, GTF2E2, MED30, RPL6, SF1, MDN1, TRIM49D1, CENPC, SPOUT1, SOD1, GINS2, SNRPB, SART1, PRAC1, CHEK1, RPL37, RPS21, PFDN6, H2BC3, TSG101, TAF1, CDC16, ZBTB35,
HNRNPL, PSMD2, NOL10, RANGAP1, LDHA, RPA3, CDCA5, ATP6V1G1, PSMC3, NOL11, POLR2L, PSMA7, RPS8, RPL35, TIMM23, RAD21, TEKT4, CDC123, LAS1L, EIF4A3, TICRR, PSMC6, PSMB4, NUP93, SKP1,
BANF1, IARS1, EIF3B, UBR4, RGPD2, CSE1L, NUP98, POLR2D, ZBTB10, CIAO2B, MPHOSPH8, RHEB, UBE2D3, RPL32, EIF1AX, CDC23, ATP5F1A, EWSR1, TBX3, NOTCH2NLA, ANAPC10, TUBGCP4, INTS8, EEF2, COPA,
UFD1, PSMD1, KRTAP4-11, PNN, UBE2I, GNL2, CLNS1A, UPF1, DARS1, RABL2A, RPS27A, SARS1, TTC27, XRCC6, ELL, SUPT16H, RPS15A, PPP4C, RNPC3, MZT1, WEE1, CDK11A, CFAP298, AP2M1, EFTUD2,
RPL18, GTPBP4, DDX27, VCY, RPL10A, ERCC2, CHMP6, KIN, RPL14, TIMM17A, SDAD1, PSMD14, SEH1L, YY1, ATP6V0B, CAPZB, FAM32A, CDAN1, H2AJ, TPT1, DYNC1H1, ANXA8L1, CRCT1, POLR2I, UBTF,
ALYREF, UBB, KARS1, ISCU, KRTAP5-6, CEP192, HAUS1, EXOSC6, PIGY, MED6, CSNK2B, GNL3, NAA50, DUT, FARSB, MCM6, HNRNPC, POLE2, RBM42, MCM2, PSMB6, COPG1, WDR74, CEP350, TMA7,
RPL22, AQR, NOL6, NUP214, HMGCS1, EXOSC3, DHX15, TOP2A, MT1E, SF3A1, ARIH1, RPL27, ADSL, BARD1, WDR12, SRSF1, SMNDC1, TFRC, RNF113A, POLR2C, PISD, DUXA, EIF5, NOP56, DTL,
CDC73, GPKOW, HTATSF1, MAD2L1BP, SUPT6H, DHX8, NEDD8, EIF3D, EIF2B4, PABPN1, RPS15, RPL35A, ATP6V1B2, UBA52, MTBP, DDX20, NAA30, CMPK1, TCP1, TUT1, CRNKL1, COIL, MRGBP, AR, RPL7L1,
RPL4, RNGTT, AFG3L2, SRSF11, MARS1, POLR3F, ELOC, MRPS21, EIF2S2, PTPN23, POM121C, CCT6A, CDC5L, DHFR, NRDE2, RPL23A, PRPF38A, U2SURP, MED20, ETF1, LSM4, NXF1, RNMT, ZNG1C, PPP1R15B,
SNUPN, TAF10, PHAX, DEXI, RASA4, DNAJC8, GRWD1, RPL17, H2BC11, SRRM1, IK, ACIN1, POLD1, MAD2L1, NUMA1, AMBRA1, RABGGTB, CSTF3, EIF4E, STAMBP, U2AF1, SS18L2, ERCC6-PGBD3, CCAR1, RTF1,
USP7, QARS1, RPS24, DCTN4, ECD, MTOR, NOP16, SPC24, ADH5, BACC1, CLP1, YAE1, DHX36, GTF2H2C, RBM22, THOC3, SCAP, PIK3CA, RPF2, CDT1, NUCLEOLIN, CENATAC, LUC7L3, RPL28, H3-4,
ATP5F1D, PABPC1, WDR82, TRAPPC2, GOLGA6A, RBBP6, TRRAP, ALG2, RACK1, THAP1, POLR2H, AK6, CCT8, RSPH10B2, NOLC1, PRAMEF5, NUDT21, PAM16, BRD7, ZPR1, MBTPS2, CITED2, MPHOSPH10, WDR70, UTP20,
GPN2, MRPL35, NCAPG, SGO1, SAP30BP, SEC61A1, CKAP5, NPLOC4, NARS1, CDC7, SRP19, PCYT1A, ACTR10, UBA1, NPAT, PSMC5, VDAC1, CCNK, ZNF141, POLR1C, KCNJ9, CHCHD3, H2BC6, ESS2, RNF168,
APIP, NOP14, SKIC8, PRPF39, HSPE1, HNRNPK, ETFRF1, MASTL, ZNF407, RAD51, FPGS, PSMG4, UTP15, NOL8, NDUFB3, ATP6V1H, TAF1B, GPS1, RFC3, EIF3I, RPA2, MLST8, DIMT1, ORC1, RWDD4,
PIM3, ZNF335, EIF2S1, SSX2, RPLP2, DNAJA1, MCL1, HIGD2A, ISCA2, HUWE1, RDM1, SLC39A7, SLC25A38, ARCN1, HMGA1, CLTC, DR1, KLRC2, MMS22L, MFN2, ANAPC1, PPAT, PPM1D, DKC1, RBMXL1,
KRTAP5-10, PDCD7, PSMB7, PRPF8, CHMP2A, TRAPPC8, CIAO1, PPP1R10, PAFAH1B1, HMGCR, PDE12, ZNF492, PNO1, RNF11, BCLAF1, RRN3, SNRNP200, HAUS4, ARGLU1, YPEL5, BYSL, MRPL17, CDC6, NDUFB10, FBXO5,
TAF12, SART3, LCE1F, SF3A2, DMAP1, RPL22L1, CDK7, PSMA5, VMP1, CLSPN, TARS1, SAP18, NUDT4, PDCL2, MRPL41, RAMAC, MRPS34, ARMC7, OPA1, HYPK, RAC1, PDE6H, ATR, H2BC8, RBM48,
BRD4, TOMM20, MRPL34, MAK16, MAU2, SMC6, AK4, TNPO3, TOMM22, TIMM13, YARS2, COX20, BUB1B, BTF3, TFB2M, VTI1B, H2AC6, RFC1, UBA2, EFNA3, PCF11, LCE2C, CD86, RPUSD4, MED14,
COX17, LSM7, NCBP1, CIAPIN1, TXNL4B, IPO11, UBC, CPSF2, CHERP, TOMM40, CCT3, CYCS, MED22, GMPS, MED7, PAK1IP1, UXT, SLC25A5, PSMD7, MCM3AP, TBCB, SRP54, SMC2, RSRC2, HDAC3,
DSCR4, TUBB, SLC35B1, KIF20A, PPAN, NUP133, BRIX1, DHFR2, GTF2H1, H3C13, POP5, RPE, NSL1, RPS13, NOL12, HINFP, SUMO2, RIOK2, COQ2, FAM204A, MAP1LC3B, FTSJ3, RPS10, DDB1, SACK1D,
AMD1, ANAPC4, SETD1A, COX7B, PRMT5, INCENP, COXFA4, XCL1, MRPL57, U2AF2, PNISR, GTF2F2, TUBA1C, GBF1, PRPF6, CNOT7, CEP290, NCAPH, NSMCE3, 729574, PSMD8, POLD2, H2AC16, TUBB4B, TUBA1B,
RBM25, MT1B, NDUFB9, WDR3, RACGAP1, KRTAP9-6, INTS7, RFC4, MTREX, MRPL50, CDC40, KRTAP5-3, TTF1, KIF4A, SMAD4, GTF2H2, ARMC10, RPL38, SPDYE1, ZNG1A, BMPR2, SLU7, ZNF207, DCLRE1B, MCM3,
TMA16, SRP72, ABRAXAS1, PRMT1, CACTIN, BUD31, SNW1, ANKLE2, KRTAP4-8, GABPA, DPY30, ODF1, CCT7, CUL3, TANGO6, LONP1, EIF2S3, DHX16, SNF8, POLR2F, NMD3, RPS16, EIF3G, TTC1, NSF,
MAGED4, WAPL, TAF5, SMARCB1, SNRPD2, MRPS5, WDR75, HRK, UBAP1, COQ4, TRMT112, LSM11, TJAP1, PMPCB, TSLIG1, SPANXA2, SNAPIN, EIF3H, DDX10, RBBP5, MRPL42, DAD1, CCDC86, RPAP1, CDC42,
NUP160, ATP6V1D, ESPL1, RAD51C, GNB1L, NCAPD3, TLK2, SMARCD1, BTBD7, NSA2, WRN, POLR2E, RRP15, LYRM4, INTS6, PHB2, POLR1B, EGR2, INTS12, PREB, PFDN2, H2AC12, RSL24D1, LCE2A, NAA38,
TRIM73, CCT2, CCDC174, ATP6AP2, TOPBP1, PWP2, NDC80, MRPL43, PA2G4, EPRS1, MED12, DAP3, LCE3D, COG8, KRTAP10-9, LSG1, CDCA2, GAR1, SUGP1, MED19, EXOC3, PMF1-BGLAP, BCAS2, NLE1, TCERG1,
VPS54, COG3, TUBGCP2, POU5F1, SHLD1, ZNF212, UBE2C, SMARCE1, MRPS33, PSMA4, GPR34, SLC6A8, FDX2, CKS2, HEXIM1, RBM14, RPL24, NCAPH2, SSU72, ATP5MG, ISG20L2, FCF1, KRTAP21-1, ST3GAL1, POMP,
MDM2, ERCC6L2, FKBP1A, WDR55, GTF2A1, RAB1A, XAGE3, VIRMA, RPF1, BTAF1, SF3B1, H2BC13, WDR36, VPS37A, USP8, POLR2G, FSAF1, RCL1, KPNB1, NAA15, AHCTF1, BIRC5
